Glycyrrhizic acid_SK-MEL-2
Homo sapiens, Harmonizome dataset Tahoe Therapeutics Tahoe 100M Perturbation Atlas

Glycyrrhizic acid perturbation in SK-MEL-2 cell line (Tahoe Therapeutics)

Set type: drug perturbation
Association: gene-drug perturbation associations by differential expression of gene following drug perturbation
Measurement: gene expression by RNA-seq

Increased expression (100):
- GBE1 (1,4-alpha-glucan branching enzyme 1)
- FNDC3B (fibronectin type III domain containing 3B)
- LSAMP (limbic system associated membrane protein)
- IMMP2L (inner mitochondrial membrane peptidase subunit 2)
- FLNA (filamin A)
- NLGN1 (neuroligin 1)
- FMN1 (formin 1)
- NRG3 (neuregulin 3)
- SLC39A11 (solute carrier family 39 member 11)
- ICAM1 (intercellular adhesion molecule 1)
- RAD51B (RAD51 paralog B)
- EEF2 (eukaryotic translation elongation factor 2)
- LINGO2 (leucine rich repeat and Ig domain containing 2)
- PKM (pyruvate kinase M1/2)
- PHLDA1 (pleckstrin homology like domain family A member 1)
- FHIT (fragile histidine triad diadenosine triphosphatase)
- AGAP1 (ArfGAP with GTPase domain, ankyrin repeat and PH domain 1)
- NAV2 (neuron navigator 2)
- CHST11 (carbohydrate sulfotransferase 11)
- SFTPA2 (surfactant protein A2)
- PPFIA1 (PPFI scaffold protein A1)
- SREBF2 (sterol regulatory element binding transcription factor 2)
- FRMD4A (FERM domain containing 4A)
- SERPINA3 (serpin family A member 3)
- SPTBN1 (spectrin beta, non-erythrocytic 1)
- HIVEP2 (HIVEP zinc finger 2)
- FLNB (filamin B)
- BACE2 (beta-secretase 2)
- CLIP4 (CAP-Gly domain containing linker protein family member 4)
- NOTCH2 (notch receptor 2)
- MSI2 (musashi RNA binding protein 2)
- DIP2C (DIP2 acetate--CoA ligase C (putative))
- MDGA2 (MAM domain containing glycosylphosphatidylinositol anchor 2)
- HDAC9 (histone deacetylase 9)
- IGF1R (insulin like growth factor 1 receptor)
- PGK1 (phosphoglycerate kinase 1)
- PFKFB4 (6-phosphofructo-2-kinase/fructose-2,6-biphosphatase 4)
- ZMIZ1 (zinc finger MIZ-type containing 1)
- TRIO (trio Rho guanine nucleotide exchange factor)
- SEPTIN9 (septin 9)
- FMNL2 (formin like 2)
- CTSB (cathepsin B)
- PRELID2 (PRELI domain containing 2)
- SOX10 (SRY-box transcription factor 10)
- KDM4C (lysine demethylase 4C)
- STK10 (serine/threonine kinase 10)
- IGF2BP2 (insulin like growth factor 2 mRNA binding protein 2)
- ATXN1 (ataxin 1)
- SMG1 (SMG1 nonsense mediated mRNA decay associated PI3K related kinase)
- RUNX1 (RUNX family transcription factor 1)
- OGT (O-linked N-acetylglucosamine (GlcNAc) transferase)
- NEDD4L (NEDD4 like E3 ubiquitin protein ligase)
- HDAC4 (histone deacetylase 4)
- SMYD3 (SET and MYND domain containing 3)
- CFAP20DC (CFAP20 domain containing)
- NFE2L1 (NFE2 like bZIP transcription factor 1)
- YEATS2 (YEATS domain containing 2)
- RERE (arginine-glutamic acid dipeptide repeats)
- ENTHD1 (ENTH domain containing 1)
- GALNT2 (polypeptide N-acetylgalactosaminyltransferase 2)
- CCDC91 (coiled-coil domain containing 91)
- MAGI2 (membrane associated guanylate kinase, WW and PDZ domain containing 2)
- MYH9 (myosin heavy chain 9)
- EXOC4 (exocyst complex component 4)
- PTPRM (protein tyrosine phosphatase receptor type M)
- PTPRG (protein tyrosine phosphatase receptor type G)
- PRKCE (protein kinase C epsilon)
- SVIL (supervillin)
- NCOR2 (nuclear receptor corepressor 2)
- MSN (moesin)
- CCNL1 (cyclin L1)
- SMAD3 (SMAD family member 3)
- CLEC2D (C-type lectin domain family 2 member D)
- TENM3 (teneurin transmembrane protein 3)
- CADM1 (cell adhesion molecule 1)
- UBE2E2 (ubiquitin conjugating enzyme E2 E2)
- TCF20 (transcription factor 20)
- LDLRAD3 (low density lipoprotein receptor class A domain containing 3)
- LRMDA (leucine rich melanocyte differentiation associated)
- PTP4A1 (protein tyrosine phosphatase 4A1)
- USP22 (ubiquitin specific peptidase 22)
- ASCC3 (activating signal cointegrator 1 complex subunit 3)
- MCL1 (MCL1 apoptosis regulator, BCL2 family member)
- KLHL29 (kelch like family member 29)
- DCBLD2 (discoidin, CUB and LCCL domain containing 2)
- TBC1D22A (TBC1 domain family member 22A)
- BABAM2 (BRISC and BRCA1 A complex member 2)
- TNNC1 (troponin C1, slow skeletal and cardiac type)
- LOC112694756 (uncharaterized LOC112694756)
- RPTOR (regulatory associated protein of MTOR complex 1)
- EP300 (EP300 lysine acetyltransferase)
- EEF1G (eukaryotic translation elongation factor 1 gamma)
- CMSS1 (cms1 ribosomal small subunit homolog)
- KAZN (kazrin, periplakin interacting protein)
- PITPNC1 (phosphatidylinositol transfer protein cytoplasmic 1)
- ITPR1 (inositol 1,4,5-trisphosphate receptor type 1)
- ARID1A (AT-rich interaction domain 1A)
- IGFBP3 (insulin like growth factor binding protein 3)
- SND1 (staphylococcal nuclease and tudor domain containing 1)
- CNIH3 (cornichon family AMPA receptor auxiliary protein 3)

Decreased expression (100):
VIM, HSPA5, FTL, PTMA, RPS3, HSP90AB1, TMSB10, HSP90B1, ARL6IP1, EIF1, TPT1, NPM1, CALM2, SERPINE2, AKAP12, GARS1, CENPF, NUCKS1, TAX1BP1, CANX, RPLP1, RPL32, RPL31, RPS6, RPL12,
RPL35A, GOLGA4, NAP1L1, RPS24, CALM1, SLC25A36, MT2A, HSP90AA1, RPS8, FRMD5, CTNNB1, RPL11, RPL23, RPL34, ANLN, RAD21, TXNRD1, TFG, TOP2A, KDM3A, KPNB1, KTN1, B2M, TKT, GNAI3,
RPS4X, CCDC47, HNRNPH1, RPS12, MORF4L2, S100A9, RSL1D1, NPR2, H3-3B, QKI, CLINT1, TENM1, NAMPT, RPS14, MAP4, COPB2, PTGES3, RPL19, TPM4, CBX3, TFPI2, RPS5, RPS27A, PABPC1, PDIA6,
XRCC6, SEPTIN7, NPEPPS, S100A10, STAU1, RLF, RPLP2, NOP58, YWHAZ, MKI67, RPL36A, LAMP2, HMGB2, STMN1, GAPDH, HSPD1, ARID4B, HCN1, RRBP1, RPL5, HIF1A, DNAJA1, ENO1, TRIM33, RPS16
